Organism: Homo sapiens
Source: Harmonizome dataset Tahoe Therapeutics Tahoe 100M Perturbation Atlas
Set type: drug perturbation
Association: gene-drug perturbation associations by differential expression of gene following drug perturbation
Measurement: gene expression by RNA-seq

Increased expression (100):
- MT2A (metallothionein 2A)
- GAPDH (glyceraldehyde-3-phosphate dehydrogenase)
- HSP90B1 (heat shock protein 90 beta family member 1)
- ENO1 (enolase 1)
- FTL (ferritin light chain)
- PTMA (prothymosin alpha)
- ASPH (aspartate beta-hydroxylase)
- TMSB10 (thymosin beta 10)
- HSP90AB1 (heat shock protein 90 alpha family class B member 1)
- HSP90AA1 (heat shock protein 90 alpha family class A member 1)
- TPT1 (tumor protein, translationally-controlled 1)
- LDHA (lactate dehydrogenase A)
- ALCAM (activated leukocyte cell adhesion molecule)
- HSPA5 (heat shock protein family A (Hsp70) member 5)
- B2M (beta-2-microglobulin)
- TPM4 (tropomyosin 4)
- RPS6 (ribosomal protein S6)
- RPS8 (ribosomal protein S8)
- TOP2A (DNA topoisomerase II alpha)
- RPL23 (ribosomal protein L23)
- LAMB3 (laminin subunit beta 3)
- RPL12 (ribosomal protein L12)
- GBE1 (1,4-alpha-glucan branching enzyme 1)
- RPL35A (ribosomal protein L35a)
- ACTG1 (actin gamma 1)
- AHNAK (AHNAK nucleoprotein)
- DCBLD2 (discoidin, CUB and LCCL domain containing 2)
- CCND1 (cyclin D1)
- RPS19 (ribosomal protein S19)
- NPM1 (nucleophosmin 1)
- S100A10 (S100 calcium binding protein A10)
- RPL19 (ribosomal protein L19)
- NUCKS1 (nuclear casein kinase and cyclin dependent kinase substrate 1)
- CANX (calnexin)
- P4HA1 (prolyl 4-hydroxylase subunit alpha 1)
- EIF1 (eukaryotic translation initiation factor 1)
- RPL31 (ribosomal protein L31)
- RPLP0 (ribosomal protein lateral stalk subunit P0)
- MKI67 (marker of proliferation Ki-67)
- HSPD1 (heat shock protein family D (Hsp60) member 1)
- TMSB4X (thymosin beta 4 X-linked)
- S100A9 (S100 calcium binding protein A9)
- CALM2 (calmodulin 2)
- TPI1 (triosephosphate isomerase 1)
- PRELID2 (PRELI domain containing 2)
- RPLP1 (ribosomal protein lateral stalk subunit P1)
- KRT7 (keratin 7)
- RPL34 (ribosomal protein L34)
- RPS27A (ribosomal protein S27a)
- SET (SET nuclear proto-oncogene)
- RACK1 (receptor for activated C kinase 1)
- AKAP12 (A-kinase anchoring protein 12)
- ANXA2 (annexin A2)
- PGK1 (phosphoglycerate kinase 1)
- PKM (pyruvate kinase M1/2)
- S100A6 (S100 calcium binding protein A6)
- NDRG1 (N-myc downstream regulated 1)
- LAMC2 (laminin subunit gamma 2)
- RPS3 (ribosomal protein S3)
- PABPC1 (poly(A) binding protein cytoplasmic 1)
- SQSTM1 (sequestosome 1)
- RPL7A (ribosomal protein L7a)
- DSG2 (desmoglein 2)
- RPS14 (ribosomal protein S14)
- RPL11 (ribosomal protein L11)
- YWHAZ (tyrosine 3-monooxygenase/tryptophan 5-monooxygenase activation protein zeta)
- SIPA1L3 (signal induced proliferation associated 1 like 3)
- RPLP2 (ribosomal protein lateral stalk subunit P2)
- RPL32 (ribosomal protein L32)
- CD44 (CD44 molecule (IN blood group))
- RPS12 (ribosomal protein S12)
- ZFP36L1 (ZFP36 like 1 zinc finger CCCH-type)
- RPL26 (ribosomal protein L26)
- ERRFI1 (ERBB receptor feedback inhibitor 1)
- KTN1 (kinectin 1)
- RPL37A (ribosomal protein L37a)
- LRRFIP1 (LRR binding FLII interacting protein 1)
- RPL35 (ribosomal protein L35)
- ARL6IP1 (ARL6 interacting reticulophagy regulator 1)
- FHIT (fragile histidine triad diadenosine triphosphatase)
- ANXA1 (annexin A1)
- UACA (uveal autoantigen with coiled-coil domains and ankyrin repeats)
- HNRNPA2B1 (heterogeneous nuclear ribonucleoprotein A2/B1)
- DEK (DEK proto-oncogene)
- EZR (ezrin)
- CALM1 (calmodulin 1)
- SEPTIN7 (septin 7)
- CBX3 (chromobox 3)
- VCAN (versican)
- YWHAB (tyrosine 3-monooxygenase/tryptophan 5-monooxygenase activation protein beta)
- PDIA3 (protein disulfide isomerase family A member 3)
- MYL12A (myosin light chain 12A)
- ANLN (anillin, actin binding protein)
- IQGAP1 (IQ motif containing GTPase activating protein 1)
- PAX8 (paired box 8)
- RPS24 (ribosomal protein S24)
- RPS17 (ribosomal protein S17)
- CALR (calreticulin)
- VCL (vinculin)
- RPS13 (ribosomal protein S13)

Decreased expression (100):
TBL1XR1, ANKRD10, FTH1, WWC1, CCNL1, ANKRD28, KDM6A, CNOT1, WDR43, ITPR3, TFG, AFDN, UBE2E2, PUM2, ORC4, FOXJ3, PRRC2B, MON2, ZNF644, RAB3GAP1, TAPBP, FLNA, LAMA5, EWSR1, PHKB,
AGRN, TSC22D2, GPC5, RBM33, WAC, AHCTF1, MEF2A, RFX7, JAZF1, MTMR3, GPHN, FAM168B, MKLN1, PIAS2, MPRIP, DOCK3, RANBP17, PRRC2A, USP3, LENG8, UBP1, RICTOR, BRD4, TNRC6A, ZNF207,
AMBRA1, MICAL3, FHIP1A, UBE3A, ANKRD17, CAPN1, P4HB, DHX9, OGT, EHMT1, HERC1, DYRK1A, STRN3, SCAF4, EVI5, NRIP1, ATN1, LRRFIP2, GATAD2B, STK33, KMT2D, TMEM39A, ATP11B, PTBP2, ARIH1,
MAP2K4, CDC42BPB, RNASE3, NDFIP1, ARHGEF12, GTPBP1, EPS8, KCMF1, NUP214, UBE2G1, MIDEAS, AUH, VPS26C, PSME4, HMGXB3, TULP4, NCOR2, USP24, LUC7L3, EEIG1, SLC25A26, ARL8B, LRP12, VWA8, EIF4E

Gene list: Loperamide (hydrochloride)_HEC-1-A
Loperamide (hydrochloride) perturbation in HEC-1-A cell line (Tahoe Therapeutics)
